BRD-A18725729_2-[(chloroacetyl)(4-chlorophenyl)amino]-N-cyclohexyl-2-(4-methoxyphenyl)acetamide_HA1E_6.0_h_10.0_um
Homo sapiens, Harmonizome dataset LINCS L1000 CMAP Signatures of Differentially Expressed Genes for Small Molecules

Set type: small molecule perturbation
Association: gene-small molecule associations by differential expression of gene following small molecule perturbation
Measurement: gene expression by L1000 assay

Increased expression (98):
1060P11.3 ABCA8 ACKR3 ADH1B AKR1C1 AKR1C2 ANGPTL4 ARC ATF3 ATF4 BAMBI BNIP3 BNIP3L BTG1 BTG3 CADM1 CASP7 CDKN1A CDKN1C CEBPB CHI3L1 CLCA1 CLEC2B CLU COXFA4L2
CTH CTTN CXCL8 DDIT3 DDIT4 DENND1B DHRS3 DNAJB1 EGR1 FABP4 FOLR1 FOXO1 GOLGA8A GUCA2A GUSBP3 H2BC8 HERPUD1 HILPDA HK2 HLA-DQA1 HMOX1 HSPA1A HSPA6 HSPH1 INSIG1
ISG20 JUN JUND KDM3A KIF14 KLHL21 KLHL24 LOC100272216 MAN2A1 MAP1LC3B MARCHF6 MAST4 MLLT11 MSX1 MT1M MXI1 NDRG1 NEAT1 NEFL NFIL3 NRCAM NUPR1 P4HA1 P4HA2 PCK1
PDGFRL PIR PMAIP1 PPP1R15A RGS16 RNMT SCD SERTAD2 SFRP4 SLC27A3 SLC2A3 SLC75A1 SOCS2 SQSTM1 SRC STC1 TNFAIP3 TRA2A TSPYL2 VEGFA XIST ZG16 ZNF586

Decreased expression (133):
AASDHPPT, ACAD8, AGTR1, ALCAM, AMD1, ANKRD10, ANXA3, AREG, ARF4, ARHGAP29, ARL6IP5, ATF1, AURKA, B3GNT1, BAG5, BANK1, BAZ1A, BEX1, BST2, CBR3, CCNA2, CCNF, CD24, CD59, CDC20,
CDCA4, CDKN1B, CEACAM5, CEMIP2, COL4A3, CRYBG1, CTDSPL, CTNND1, DAPK1, DCPH1, DDX10, DDX3Y, DEFB1, DICER1, DIMT1, DKK1, DLG5, DSP, DUSP6, DUSP7, EIF1AY, ELK3, EMP1, FARP1, FEN1,
FLG, GAS2L1, GPX1, HMGA2, HOXA10, HPGD, IFI44L, IFIT1, IFITM1, IFITM2, IFITM3, IGFBP4, IMP3, IPO5, KDM5D, KRT1, KRT10, LRIG1, LYSET, MGAT2, MGST2, MSH6, MTCL1, MYBPC1, MYCBP,
NAT1, NOTCH2, NPTX2, NPY, NSF, PAIP1, PCGF2, PDHB, PDLIM5, PIP4K2B, PLK1, PNN, POLE2, POSTN, PRORP, PRSS23, PTGDS, RANBP6, RIN2, RLIG1, RPS4Y1, RRAGA, RRP1B, RRS1, SACM1L,
SCEL, SCML1, SEC23A, SEPHS1, SERPINB5, SERPINB9, SFRP1, SHQ1, SLC1A1, SPARC, SPRR1A, SPRR1B, SPTSSA, SRP54, SRSF6, ST6GAL1, TACSTD2, TGFBR2, THY1, TLR4, TM4SF1, TMEM43, TOMM70, TRAPPC4, TRIM14,
UBE2N, UBR7, UMPS, UNC13B, UTP3, VEZF1, ZBTB18, ZNF185
